# CPC004 HCC515 6H-clobetasol propionate-10.0

Organism: Homo sapiens
Source: Enrichr library LINCS L1000 Chem Pert
Set type: genes differentially expressed after treatment with a drug or compound
Resource: https://clue.io/

Up-regulated or higher (126):
ABCB9 ABCD3 ABHD4 ABI2 ACAA2 ACO2 ADGRG1 ADH5 ADRA2A ADRA2B AK5 ALMS1 AMDHD2 ANK1 ANXA7 AP3S2 APOBEC3A APOBEC3B APOE ARFIP1 ARHGAP12 ARID5B ASF1A ASPH ATF7IP
ATP6V0A1 ATXN10 AURKA BCAP29 BCL6 BTBD2 BTF3P11 C11orf71 C2orf68 CACNA1I CACNG4 CACNG5 CADM4 CASC3 CCDC59 CCNB2 CD4 CEP290 CLCNKB COPZ2 CYP1A2 CYP2W1 CYP51A1 CYTH1 DDX3X
DKFZP434A062 DNAH3 DPM2 DPT ECE2 EDA ELAC2 ENTREP3 ERG ERG28 ESR1 ETF1 FAH FAM20B FBLN2 FBXO21 FRMPD1 FRZB GFI1 GRIK1 GYPA HNRNPR HS3ST3A1 IFT81 IL12A
IL16 ILK INPP5B INVS ITGA8 ITGB3 ITGB4 KIF1B LAP3 LEPR LGI1 MAB21L4 MAP3K11 MYCBP NCAPD2 NFIB NOX1 NPAS2 NPEPL1 NPM1 NRG1 PCM1 PDE4DIP PKLR PPCDC
PPIG PPP6R1 PRCP PRDM10 PRDX1 PRX PTH RAD9A REEP4 RNF34 RPA1 RREB1 SERPINB13 SHTN1 SMNDC1 SMYD3 SOX11 STAMBP TAF6 TCF12 TIPARP TRIM13 WIPF2 WSB2 XK
ZWINT

Down-regulated or lower (78):
- ABCA5 (ATP binding cassette subfamily A member 5)
- ABCA6 (ATP binding cassette subfamily A member 6)
- AGL (amylo-alpha-1,6-glucosidase and 4-alpha-glucanotransferase)
- AGPAT1 (1-acylglycerol-3-phosphate O-acyltransferase 1)
- AKR1B1 (aldo-keto reductase family 1 member B)
- AMACR (alpha-methylacyl-CoA racemase)
- AMN (amnion associated transmembrane protein)
- ANP32E (acidic nuclear phosphoprotein 32 family member E)
- AQP1 (aquaporin 1 (Colton blood group))
- ARHGAP26 (Rho GTPase activating protein 26)
- ASIC2 (acid sensing ion channel subunit 2)
- ASMT (acetylserotonin O-methyltransferase)
- ATN1 (atrophin 1)
- ATP2C1 (ATPase secretory pathway Ca2+ transporting 1)
- ATXN2L (ataxin 2 like)
- ATXN7L1 (ataxin 7 like 1)
- B3GALT1 (beta-1,3-galactosyltransferase 1)
- BHLHE40 (basic helix-loop-helix family member e40)
- CARMIL1 (capping protein regulator and myosin 1 linker 1)
- CD59 (CD59 molecule (CD59 blood group))
- CDC42 (cell division cycle 42)
- CDHR1 (cadherin related family member 1)
- CDKN2D (cyclin dependent kinase inhibitor 2D)
- CEBPB (CCAAT enhancer binding protein beta)
- CHAT (choline O-acetyltransferase)
- CHMP1B (charged multivesicular body protein 1B)
- CHRNB3 (cholinergic receptor nicotinic beta 3 subunit)
- CIB2 (calcium and integrin binding family member 2)
- CLDN7 (claudin 7)
- CLN8 (CLN8 transmembrane ER and ERGIC protein)
- CMAS (cytidine monophosphate N-acetylneuraminic acid synthetase)
- COL8A1 (collagen type VIII alpha 1 chain)
- CRB1 (crumbs cell polarity complex component 1)
- CREM (cAMP responsive element modulator)
- DBH (dopamine beta-hydroxylase)
- DCUN1D4 (defective in cullin neddylation 1 domain containing 4)
- DIAPH1 (diaphanous related formin 1)
- ESR1 (estrogen receptor 1)
- F7 (coagulation factor VII)
- FDFT1 (farnesyl-diphosphate farnesyltransferase 1)
- FOXM1 (forkhead box M1)
- GFPT1 (glutamine--fructose-6-phosphate transaminase 1)
- GOLGA2 (golgin A2)
- GPC4 (glypican 4)
- GRN (granulin precursor)
- GUF1 (GTP binding elongation factor GUF1)
- HFE (homeostatic iron regulator)
- HNRNPAB (heterogeneous nuclear ribonucleoprotein A/B)
- KCNJ12 (potassium inwardly rectifying channel subfamily J member 12)
- KCNK5 (potassium two pore domain channel subfamily K member 5)
- KCNQ3 (potassium voltage-gated channel subfamily Q member 3)
- KNG1 (kininogen 1)
- LCOR (ligand dependent nuclear receptor corepressor)
- MELK (maternal embryonic leucine zipper kinase)
- MPC2 (mitochondrial pyruvate carrier 2)
- MVB12B (multivesicular body subunit 12B)
- NPR2 (natriuretic peptide receptor 2)
- NR1H2 (nuclear receptor subfamily 1 group H member 2)
- NR3C1 (nuclear receptor subfamily 3 group C member 1)
- NSUN5P1 (NSUN5 pseudogene 1)
- OCM2 (oncomodulin 2)
- OGFRL1 (opioid growth factor receptor like 1)
- PGRMC1 (progesterone receptor membrane component 1)
- PMS2P5 (PMS1 homolog 2, mismatch repair system component pseudogene 5)
- PVR (PVR cell adhesion molecule)
- PXN (paxillin)
- QPCT (glutaminyl-peptide cyclotransferase)
- RAC2 (Rac family small GTPase 2)
- RPA3 (replication protein A3)
- SEC61A2 (SEC61 translocon subunit alpha 2)
- SH3BP5 (SH3 domain binding protein 5)
- SNTB2 (syntrophin beta 2)
- SPAG7 (sperm associated antigen 7)
- SYK (spleen associated tyrosine kinase)
- TCERG1 (transcription elongation regulator 1)
- TFAP2A (transcription factor AP-2 alpha)
- WDR26 (WD repeat domain 26)
- XBP1 (X-box binding protein 1)
